BRD-K45747555
Homo sapiens, Harmonizome dataset LINCS L1000 CMAP Chemical Perturbation Consensus Signatures

Set type: small molecule perturbation
Association: gene-small molecule associations by differential expression of gene following small molecule perturbation
Measurement: gene expression by L1000 assay

Increased expression (2):
SUV39H1 STAP2

Decreased expression (2):
- TUBB6 (tubulin beta 6 class V)
- PGAM1 (phosphoglycerate mutase 1)
